# 6-bromoindirubin-3'-oxime-7044

Organism: Homo sapiens
Source: Harmonizome dataset CMAP Signatures of Differentially Expressed Genes for Small Molecules
Set type: small molecule perturbation
Association: gene-small molecule associations by differential expression of gene following small molecule perturbation
Measurement: gene expression by microarray

Increased expression (95):
- E2F4 (E2F transcription factor 4)
- CYP1B1 (cytochrome P450 family 1 subfamily B member 1)
- OVGP1 (oviductal glycoprotein 1)
- SIM2 (SIM bHLH transcription factor 2)
- HOMER3 (homer scaffold protein 3)
- AP3B1 (adaptor related protein complex 3 subunit beta 1)
- ALDH1A3 (aldehyde dehydrogenase 1 family member A3)
- VAMP1 (vesicle associated membrane protein 1)
- MTCP1 (mature T cell proliferation 1)
- SLC7A1 (solute carrier family 7 member 1)
- LNPEP (leucyl and cystinyl aminopeptidase)
- TRAFD1 (TRAF-type zinc finger domain containing 1)
- GNS (glucosamine (N-acetyl)-6-sulfatase)
- ZNF532 (zinc finger protein 532)
- TSC22D3 (TSC22 domain family member 3)
- FLRT2 (fibronectin leucine rich transmembrane protein 2)
- RPS28 (ribosomal protein S28)
- CACNA1D (calcium voltage-gated channel subunit alpha1 D)
- RCE1 (Ras converting CAAX endopeptidase 1)
- FXR2 (FMR1 autosomal homolog 2)
- POLL (DNA polymerase lambda)
- PTPN11 (protein tyrosine phosphatase non-receptor type 11)
- ELF4 (E74 like ETS transcription factor 4)
- EFNA3 (ephrin A3)
- DGAT1 (diacylglycerol O-acyltransferase 1)
- KIAA0930 (KIAA0930)
- B3GNT3 (UDP-GlcNAc:betaGal beta-1,3-N-acetylglucosaminyltransferase 3)
- KIF5C (kinesin family member 5C)
- EXOC5 (exocyst complex component 5)
- RAB35 (RAB35, member RAS oncogene family)
- DUSP2 (dual specificity phosphatase 2)
- RPS6KB1 (ribosomal protein S6 kinase B1)
- CTTN (cortactin)
- HSF1 (heat shock transcription factor 1)
- QKI (QKI, KH domain containing RNA binding)
- PRMT2 (protein arginine methyltransferase 2)
- FKBP1A (FKBP prolyl isomerase 1A)
- CACNA2D2 (calcium voltage-gated channel auxiliary subunit alpha2delta 2)
- STC1 (stanniocalcin 1)
- AEN (apoptosis enhancing nuclease)
- LDB1 (LIM domain binding 1)
- ZNF79 (zinc finger protein 79)
- ENTPD3 (ectonucleoside triphosphate diphosphohydrolase 3)
- MPI (mannose phosphate isomerase)
- PRR5 (proline rich 5)
- TNS2 (tensin 2)
- GSTM2 (glutathione S-transferase mu 2)
- CLUHP3 (CLUH pseudogene 3)
- ARTN (artemin)
- HP1BP3 (heterochromatin protein 1 binding protein 3)
- SLC9A8 (solute carrier family 9 member A8)
- ZDHHC14 (zDHHC palmitoyltransferase 14)
- DRC8 (dynein regulatory complex subunit 8)
- RNF126P1 (ring finger protein 126 pseudogene 1)
- STK38L (serine/threonine kinase 38 like)
- STK17B (serine/threonine kinase 17b)
- SLC22A4 (solute carrier family 22 member 4)
- ZNF814 (zinc finger protein 814)
- NBL1 (NBL1, DAN family BMP antagonist)
- IKBKE (inhibitor of nuclear factor kappa B kinase subunit epsilon)
- ITGB5 (integrin subunit beta 5)
- SIX1 (SIX homeobox 1)
- NR1D2 (nuclear receptor subfamily 1 group D member 2)
- PDE4DIP (phosphodiesterase 4D interacting protein)
- HFE (homeostatic iron regulator)
- ALDH3B1 (aldehyde dehydrogenase 3 family member B1)
- DAPK3 (death associated protein kinase 3)
- XIAP (X-linked inhibitor of apoptosis)
- GNG7 (G protein subunit gamma 7)
- LYPLA2P1 (LYPLA2 pseudogene 1)
- NR3C1 (nuclear receptor subfamily 3 group C member 1)
- RSU1 (Ras suppressor protein 1)
- EDC3 (enhancer of mRNA decapping 3)
- DLX2 (distal-less homeobox 2)
- ZYX (zyxin)
- CYP1A1 (cytochrome P450 family 1 subfamily A member 1)
- LIG3 (DNA ligase 3)
- LSM4 (LSM4 homolog, U6 small nuclear RNA and mRNA degradation associated)
- PLEKHF1 (pleckstrin homology and FYVE domain containing 1)
- ATP9A (ATPase phospholipid transporting 9A)
- ACOT11 (acyl-CoA thioesterase 11)
- CACNA1H (calcium voltage-gated channel subunit alpha1 H)
- MUC5B (mucin 5B, oligomeric mucus/gel-forming)
- EIF3M (eukaryotic translation initiation factor 3 subunit M)
- DEPDC5 (DEP domain containing 5, GATOR1 subcomplex subunit)
- HNMT (histamine N-methyltransferase)
- ZNF609 (zinc finger protein 609)
- WDHD1 (WD repeat and HMG-box DNA binding protein 1)
- SMIM7 (small integral membrane protein 7)
- MCF2L (MCF.2 cell line derived transforming sequence like)
- XRCC3 (X-ray repair cross complementing 3)
- ST3GAL1 (ST3 beta-galactoside alpha-2,3-sialyltransferase 1)
- PCGF3 (polycomb group ring finger 3)
- DGKG (diacylglycerol kinase gamma)
- SFSWAP (splicing factor SWAP)

Decreased expression (96):
VGF, HS3ST3A1, GPATCH2L, ANKZF1, CD83, OR12D2, KCNS1, CT55, LENEP, LRCH1, OR7A17, CYP26A1, TRPV6, GPRC5A, THRAP3, ANXA2P3, ARMC6, PDPR, RPS6KA4, CNMD, NACA2, LY6G6C, ARID5A, RHOBTB2, ETNK2,
TRAIP, OSMR, MBTPS2, REEP4, USP27X, PLSCR4, PCDHGB5, HOXC8, TMEM40, TRIM48, ITGA5, H4C5, AGBL2, KREMEN2, JHY, NBR2, PCDHB6, SGCG, FBXL2, CHST8, CNTFR, HRH2, EGR3, KCNF1, F2R,
ELP6, TCP11L1, YIF1B, DYSF, TENT5C, IFT70A, ZNF134, RPA4, ARPIN, SLC12A8, GATA4, FBXL7, ELOVL4, CFAP69, FXYD5, TBC1D2, NELL2, BTF3P12, HLA-DMA, PLXNB3, RAB30, ASPHD1, CRMP1, RAB11FIP5, STARD13,
CCDC57, FRK, CRYAB, ZNF862, PCDHB13, RIBC2, FOXC1, ACVR2A, EMID1, ACTN3, B3GNT4, OCM2, NYNRIN, SPINK5, DUSP13B, CTSF, BRINP2, DBF4B, VASH2, WDR91, ZBTB44
